# BRD-K16681480

Organism: Homo sapiens
Source: Harmonizome dataset LINCS L1000 CMAP Chemical Perturbation Consensus Signatures
Set type: small molecule perturbation
Association: gene-small molecule associations by differential expression of gene following small molecule perturbation
Measurement: gene expression by L1000 assay

Increased expression (228):
CDCP1, BTN3A3, PHOX2A, SRF, AARSD1, RRAGA, TOR3A, EYA1, NAT10, STYXL1, DDX23, TRAPPC11, RAE1, FOXA1, SECTM1, IFT70A, FRK, ARNT2, ITGA8, PRCP, SP140L, MAD2L1BP, SAMM50, BRS3, HLA-DMA,
VDAC3, TMCO6, RCC1L, SERPINE2, CFAP43, IFT56, AP3S2, HSP90B2P, ACTR3B, UMPS, ANKH, SP110, DGLUCY, OGFOD2, PTDSS1, STYK1, CKAP4, PLA2G12A, PIR, DLK2, COMT, VPS50, GALT, CCL5, MGST2,
ZBED5, PBX1, GNAT3, ICE2, GFOD3P, HLA-DRB6, TMEM134, LGR5, HARS2, PEX11A, SLC30A4, TSC22D1, CHST1, CDC5L, UBE2L6, DDO, CFAP44, COPZ1, ZDHHC4, GSTO1, FAM114A1, TMEM186, NAXD, SLC20A2, TLR3,
NMT1, RFWD3, IGSF6, LRRC14, NUDCD3, SRBD1, NR0B1, DDX1, WDR82, ERCC3, ERLIN1, RECQL4, LRRC15, RNF17, EIPR1, POLR1E, CDK5RAP1, TTC12, EIF2AK2, STK25, TTC4, LY75, RCL1, MACROD1, PPP1R8,
ITGB5, KLF3-AS1, DNPH1, SEMA3E, MR1, CLEC5A, NEB, ZNF174, GSAP, RAB26, TBC1D12, IFNA16, THUMPD1, SLC14A1, RPL34, WDR33, PDGFC, NECAP2, LMF1, NBL1, HOXC5, IFT74, DUSP4, APOBEC3G, CLGN,
RPS11, UBA7, JAK2, CUL4B, BTN3A2, TBL3, ABCC10, GNPDA1, RFPL1S, MRM2, SLC11A2, LDB3, IL10RA, BTN3A1, NDUFS2, GDI2, IFT122, DUS2, CBY1, MANEA, AP3M2, TCF12, APTX, SRRM1, PICALM,
KNOP1, MSL1, EXT1, DTNB, FCGR3B, S100A3, ZNF280A, MCM6, CISD1, ZNF764, QSOX1, SOCS6, TCF4, SMARCA2, VPS33B, ZNF767P, GCNT2, HS3ST1, AGO1, CBFA2T2, ADD3, M6PR, TWNK, KLRC3, MAP3K7,
SLC25A22, H2BC21, CDC16, ARHGAP25, ING2, BUB1B, DPM3, POLR3B, CRTAM, TRIM32, RPA1, ACSM3, MPPED2, PPP1R3C, ENTPD3, BTD, DPF2, RIMS1, VPS35L, TMC5, FAM204A, ZNF287, BMPR1A, FEZ2, CFAP69,
PGAP3, GZMK, NBAS, TMEM62, MLPH, CERK, ADRB2, CASP4, HLA-DMB, KLHDC10, EDDM3A, SEMG2, ALOX5, MOG, PLA2G7, LPAR1, PGRMC2, MAP6D1, RFPL3, MEPE, NTHL1, GNAL, CNKSR1, MNDA, STAMBP,
MANSC1, NBR1, FADD

Decreased expression (171):
PEPD, HPSE2, SAMD4A, FLRT3, FBLN5, LAPTM5, SLC7A9, RAB8B, XPNPEP2, NEFM, JAM2, HACD3, ITPKC, GSN, NR6A1, NFIL3, TOX, CAPN5, COPE, IL33R, LGALS4, BCAT1, ALPL, SPSB1, RPS27L,
TSC1, EBF2, SLC17A3, CANX, GIT2, GPX3, CHSY1, FADS3, NDRG4, SPTBN1, SPRR2B, PTCH1, HSPA2, EZR, GAP43, CDH16, SPRR3, DDX39A, HS6ST1, FSHB, PCDHB11, CYP11A1, KHDRBS3, FKTN, PIK3CA,
SH2B2, RAPGEF1, CRYAB, CEBPG, RHCG, SEL1L, BPNT2, KPNA4, RGS6, TSPAN6, RPIA, NOP14-AS1, EIF2AK3, BRPF1, MAP4K1, AP1S2, RBBP8, GCM1, PDPR, ITIH5, CUBN, TNIK, SGPL1, TMEM260, ATP1A3,
SNRPB2, APOE, ZNF706, KCNK10, PRL, NRCAM, SOX3, ASXL1, RHOH, SLC7A1, SNAI1, HRH2, RFXAP, GPC4, IL36G, RBMS3, RASSF2, ISG15, SPRR1A, IKZF4, CBX4, FUT7, ELAVL1, ACAP1, CHD1,
DSTN, PROS1, FLT4, RPL26, FAM110B, HNRNPAB, TMPRSS11D, TRAK1, ADAMTS5, FNTB, IBA57, IL21R, ACYP1, PER1, SHBG, IGSF1, TSC22D3, DDX49, ABLIM1, CBL, HELZ, MAFK, PPA1, RC3H2, RAB14,
ACTB, EHD4, AQP7, GBA3, PRMT2IP, PROSER1, MEF2A, FUT3, MAP3K2, FLI1, RPL36, MICAL1, ITGB8, PELI1, TUBB3, GID4, SORBS1, SPP1, DAG1, SASH3, CD79A, FHL1, HYAL1, ANXA3, PLP1,
SLC10A2, GET3, EPB41L3, SULT1C2, LAMA2, LIPG, MOAP1, KLF4, FOXO1, MYO9B, RYR1, SASH1, DAAM1, ARID3A, PI3, COX5A, ADRA2A, ABCG4, TGM5, CELF2, NUP210
